# CPC008 HT29 6H-ncgc00229595-01-10.0

Organism: Homo sapiens
Source: Enrichr library LINCS L1000 Chem Pert
Set type: genes differentially expressed after treatment with a drug or compound
Resource: https://clue.io/

Up-regulated or higher (22):
ADAMTS2 ADH5 ANGPT2 ATP6V0E1 ATXN7L1 BABAM2 CAPNS1 CAPRIN1 CCHCR1 CCNA2 CDH2 CDK10 CPNE6 DCUN1D4 DNAH3 ECEL1 GAPDH GYG2 MNAT1 PHGDH PIN1 TOP2A

Down-regulated or lower (13):
- AURKA (aurora kinase A)
- BCAR3 (BCAR3 adaptor protein, NSP family member)
- BEX4 (brain expressed X-linked 4)
- GJB3 (gap junction protein beta 3)
- HTR2C (5-hydroxytryptamine receptor 2C)
- HTR3A (5-hydroxytryptamine receptor 3A)
- HTR5A (5-hydroxytryptamine receptor 5A)
- HUNK (hormonally up-regulated Neu-associated kinase)
- HUS1 (HUS1 checkpoint clamp component)
- IL22RA1 (interleukin 22 receptor subunit alpha 1)
- LMX1B (LIM homeobox transcription factor 1 beta)
- SLC27A3 (solute carrier family 27 member 3)
- ZKSCAN5 (zinc finger with KRAB and SCAN domains 5)
